Organism: Homo sapiens
Source: Enrichr library LINCS L1000 Chem Pert
Set type: genes differentially expressed after treatment with a drug or compound
Resource: https://clue.io/

Up-regulated or higher (36):
- ACSL1 (acyl-CoA synthetase long chain family member 1)
- ALDH2 (aldehyde dehydrogenase 2 family member)
- APOD (apolipoprotein D)
- ASS1 (argininosuccinate synthase 1)
- BHLHE40 (basic helix-loop-helix family member e40)
- CD55 (CD55 molecule (Cromer blood group))
- CTH (cystathionine gamma-lyase)
- CX3CR1 (C-X3-C motif chemokine receptor 1)
- CYP51A1 (cytochrome P450 family 51 subfamily A member 1)
- DDIT3 (DNA damage inducible transcript 3)
- FADS1 (fatty acid desaturase 1)
- FTH1 (ferritin heavy chain 1)
- G0S2 (G0/G1 switch 2)
- GEM (GTP binding protein overexpressed in skeletal muscle)
- GLS (glutaminase)
- HMGCR (3-hydroxy-3-methylglutaryl-CoA reductase)
- HMGCS1 (3-hydroxy-3-methylglutaryl-CoA synthase 1)
- HMOX1 (heme oxygenase 1)
- IDI1 (isopentenyl-diphosphate delta isomerase 1)
- IER5 (immediate early response 5)
- INSIG1 (insulin induced gene 1)
- LDLR (low density lipoprotein receptor)
- LSS (lanosterol synthase)
- MSMO1 (methylsterol monooxygenase 1)
- NPC1 (NPC intracellular cholesterol transporter 1)
- P4HTM (prolyl 4-hydroxylase, transmembrane)
- PDE4DIP (phosphodiesterase 4D interacting protein)
- RORA (RAR related orphan receptor A)
- RRAGD (Ras related GTP binding D)
- SCD (stearoyl-CoA desaturase)
- SLC2A6 (solute carrier family 2 member 6)
- SPP1 (secreted phosphoprotein 1)
- SQLE (squalene epoxidase)
- SQSTM1 (sequestosome 1)
- TNFRSF10B (TNF receptor superfamily member 10b)
- ZFP36 (ZFP36 zinc finger CCCH-type)

Down-regulated or lower (36):
A2M, ADAM28, ADD3, ARHGDIB, CCNB2, CENPU, CKS1B, COL3A1, CP, CTNNAL1, CTSC, DKK3, IGFBP5, LYZ, MMP7, MYBL2, OLFM4, PCLAF, PLAT, PRKD3, PTCH1, RAD54B, RARRES1, SDC2, SELENOP,
SEPHS1, SHCBP1, SKIC8, SRGN, STMN1, TIAM1, TLE4, TM4SF1, TMSB15A, VCAM1, WNT5A

Gene list: LJP006 A375 24H-lapatinib-10
